Gene list: CPC013 PC3 6H-BRD-U82589721-10.0
Species: Homo sapiens
Database: Enrichr library LINCS L1000 Chem Pert
Set type: genes differentially expressed after treatment with a drug or compound
Resource: https://clue.io/

Up-regulated or higher (79):
CCDC25 P4HA2 BHMT2 CDC45 GSTM1 EHD1 APBB2 NRXN2 OXA1L EIF1AX ATF7IP FGFR3 LMF2 FAM131B ZKSCAN4 PDE4DIP GRB10 RBCK1 GPC4 ASPA FMR1 CSHL1 POLR1HASP DYRK2 BCKDK
ZNHIT6 NOP14-AS1 RAD50 CNPPD1 PRR15L HLA-DQB1 ATF4 ITGB4 CORIN PTPRJ CEP97 BCL10 ICAM2 PRPH APOE GNAQ H2BC4 PTGDR ATP2B1 GTF2E2 ODR4 LHCGR TAF1A LILRB3 ZNHIT2
ST8SIA3 ATXN2L CLDND1 P2RY2 ATP5MJ ACKR4 DNAJC24 ATP5PO BBX KIFC3 EI24 ZNF839 BAHCC1 ATP6V0A1 ZNF79 IGFBP1 KCND3 NALF2 BCL7C ACOX1 ATP2A3 IL22RA1 CCND2 ADH5 IGHM
ITCH SUB1 RPA1 EDA

Down-regulated or lower (67):
- ACSBG1 (acyl-CoA synthetase bubblegum family member 1)
- ADGRL4 (adhesion G protein-coupled receptor L4)
- AKIRIN2-AS1
- AKR1A1 (aldo-keto reductase family 1 member A1)
- ANKRD27 (ankyrin repeat domain 27)
- ARG2 (arginase 2)
- ARID4B (AT-rich interaction domain 4B)
- ASAP2 (ArfGAP with SH3 domain, ankyrin repeat and PH domain 2)
- ASAP3 (ArfGAP with SH3 domain, ankyrin repeat and PH domain 3)
- ASB1 (ankyrin repeat and SOCS box containing 1)
- ATF6 (activating transcription factor 6)
- ATG4A (autophagy related 4A cysteine peptidase)
- ATP2B2 (ATPase plasma membrane Ca2+ transporting 2)
- ATP6V1C1 (ATPase H+ transporting V1 subunit C1)
- BAG4 (BAG cochaperone 4)
- BATF (basic leucine zipper ATF-like transcription factor)
- BMP7 (bone morphogenetic protein 7)
- BOP1 (BOP1 ribosomal biogenesis factor)
- C2CD2 (C2 calcium dependent domain containing 2)
- CADM4 (cell adhesion molecule 4)
- CCL5 (C-C motif chemokine ligand 5)
- CDH4 (cadherin 4)
- CHD9 (chromodomain helicase DNA binding protein 9)
- CHRNA4 (cholinergic receptor nicotinic alpha 4 subunit)
- COL10A1 (collagen type X alpha 1 chain)
- CUL9 (cullin 9)
- DDX31 (DEAD-box helicase 31)
- DEGS1 (delta 4-desaturase, sphingolipid 1)
- DNAJA3 (DnaJ heat shock protein family (Hsp40) member A3)
- DNAJC1 (DnaJ heat shock protein family (Hsp40) member C1)
- DSG2 (desmoglein 2)
- EIF1AY (eukaryotic translation initiation factor 1A Y-linked)
- FAM50A (family with sequence similarity 50 member A)
- FKBP4 (FKBP prolyl isomerase 4)
- FOXG1 (forkhead box G1)
- FRAT1 (FRAT regulator of Wnt signaling pathway 1)
- GABRG2 (gamma-aminobutyric acid type A receptor subunit gamma2)
- GK (glycerol kinase)
- HAMP (hepcidin antimicrobial peptide)
- HNRNPH2 (heterogeneous nuclear ribonucleoprotein H2)
- HROB (homologous recombination factor with OB-fold)
- KDELR2 (KDEL endoplasmic reticulum protein retention receptor 2)
- KIF2C (kinesin family member 2C)
- LARP1 (La ribonucleoprotein 1, translational regulator)
- LHX1 (LIM homeobox 1)
- LSM5 (LSM5 homolog, U6 small nuclear RNA and mRNA degradation associated)
- MCM3 (minichromosome maintenance complex component 3)
- METRN (meteorin, glial cell differentiation regulator)
- MPP3 (MAGUK p55 scaffold protein 3)
- MTERF3 (mitochondrial transcription termination factor 3)
- NGRN (neugrin, neurite outgrowth associated)
- NRAS (NRAS proto-oncogene, GTPase)
- OTUB1 (OTU deubiquitinase, ubiquitin aldehyde binding 1)
- PHKG2 (phosphorylase kinase catalytic subunit gamma 2)
- PPP6R1 (protein phosphatase 6 regulatory subunit 1)
- PSMD2 (proteasome 26S subunit ubiquitin receptor, non-ATPase 2)
- PSME2 (proteasome activator subunit 2)
- RFC2 (replication factor C subunit 2)
- RPN1 (ribophorin I)
- SH3BP5 (SH3 domain binding protein 5)
- SLC19A4P (solute carrier family 19 member 4, pseudogene)
- SQOR (sulfide quinone oxidoreductase)
- STAT5B (signal transducer and activator of transcription 5B)
- TAFAZZIN (tafazzin, phospholipid-lysophospholipid transacylase)
- TCF7L2 (transcription factor 7 like 2)
- TDP2 (tyrosyl-DNA phosphodiesterase 2)
- TIMP2 (TIMP metallopeptidase inhibitor 2)
